Experiment: EGR2 KD MOUSE GSE53388 CREEDSID GENE 2292 UP
Species: Mus musculus (genes given as human orthologs)
Database: ChEA3 benchmark signatures
Content: genes that go up after a single transcription factor is knocked out, knocked down or overexpressed (GEO study)

Genes (109):
CILP2, BATF2, CCDC57, HEMGN, HSD11B2, OTOA, GFRA4, CRYGS, XIRP1, LRCH2, NR1I4, SNRNP25, NR1I3, STRA8, IHH, LCN2, PLPPR3, OPTC, GRP, FPR1, PAQR3, KCNK16, KRTAP5-3, RNF183, AHSP,
MPO, APOBEC2, GJA5, TCF15, CLCNKB, CYB5R2, NTSR2, LGALSL, YIF1A, TMEM191C, P2RY2, MPPED1, BLVRB, NEPNP, RDM1, GTF2H3, CRACR2B, TFR2, TREH, P2RX5, CCN2, AQP1, ERMAP, ENTPD1, STRA6,
LCE3B, KCP, HNRNPA0, GRIP2, WDR86, C1QL1, CMA1, GYPA, S1PR5, TREM1, ATP1B2, NOTUM, NUDT3, GZMM, AS3MT, LRRC36, DSPP, RNF222, ATP2B4, CD24, REG3A, FGF10, CRLF1, CTSE, MT2A,
ANGPT1, SLC25A37, KLF1, PPFIA3, GLIS1, PTPRVP, NPVF, AJUBA, TJP1, KLHL23, PKLR, CAMP, AMPD3, GUCY2C, CLIC3, CHP2, NPC1L1, PTCHD3, CAPN11, DRC10, HEBP1, AANAT, SLC22A3, TEX101, PSCA,
CEP170B, NHLRC1, TTC23, CD200, SMOC1, SLC5A11, GSX1, IGHG3, KRT19
